# Cysteamine (hydrochloride)_SW480

Organism: Homo sapiens
Source: Harmonizome dataset Tahoe Therapeutics Tahoe 100M Perturbation Atlas
Set type: drug perturbation
Association: gene-drug perturbation associations by differential expression of gene following drug perturbation
Measurement: gene expression by RNA-seq

Cysteamine (hydrochloride) perturbation in SW480 cell line (Tahoe Therapeutics)

Increased expression (100):
NFAT5, SYT1, ITPR2, GAPDH, RPS6, TNS3, ATXN1, HSP90AA1, EGR1, MT2A, DCBLD2, PTPN14, WWOX, NKD1, EZR, ITGA2, YAP1, RPL35A, SEMA3A, IGF2BP2, BCL2L1, HSPA8, LMO7, SMAD3, TRIO,
RPS19, TEAD1, SVIL, POTEF, EEPD1, WNK1, DOCK5, ROBO1, TRA2B, CENPF, RUNX1, LOC102724023, AKAP13, CD46, MAN1A1, RPL11, JMJD1C, MSN, PCM1, SPRED2, TGFBR2, CYB5B, MSI2, SAMD4A, FYN,
HIVEP2, CEMIP2, RNF43, ZNRF3, DOCK4, NSMF, ARID1B, CTDSPL, VMP1, SHB, MKI67, TBC1D8, TJP1, SMURF2, RPL27, ASAP1, KTN1, ARL15, NEDD4L, AGPAT5, TTC3, COBL, TNS4, LENG8, SNTB1,
PRAG1, RPL19, ANKRD17, FOSL1, PTPN12, BMP5, B4GALT5, ARGLU1, GPHN, KPNA4, PDLIM5, FRMD5, RPL21, DHX15, MYO10, ABCA1, EFNB2, ANKRD1, PLCB1, GPBP1, NEBL, CHST11, MAST4, PRKCA, SLTM

Decreased expression (100):
ROBO2 AHNAK RPS27A SDK1 PTMA HSPA5 HSP90B1 CCND1 UBC CDH13 CANX PTPRN2 KRT18 SLC2A3 HSP90AB1 SLC5A3 ENO1 ANO1 NPM1 TPT1 RPS24 LDHA KRT8 HNRNPU SPDYA
INTS6 MRPS6 EPCAM EIF4A2 PDGFA DDX3X PDE4D YWHAE TMSB4X CTNNA1 KDM3A ADGRL2 ARFGEF2 CALR VIM DDX5 DNAJC5 SLC25A36 PERP ZMYND8 CALM2 LRPPRC GLG1 MARCHF6 TMSB10
ITGB4 RSL1D1 PKM HNRNPA2B1 SLC16A3 ZKSCAN1 FLNB TFRC NAP1L1 PTGES3 DDX17 RPL23 ATM ARL6IP1 KLF5 BACE2 AEBP2 DNAJC3 TRMT11 TAF1D SENP5 HNRNPK TAS2R14 HSD17B12 PDIA4
KRT5 GFPT1 TMEM123 VOPP1 RPL4 OGA IER3 TNRC6B TPM4 PTTG1IP CCT8 BIRC6 ABLIM1 ANLN SLC1A5 KHSRP GTF2IRD1 SEC31A PDIA3 SUN1 P4HA1 CHD4 PRKAR1B SET CBX5
